Set: CRCGN014_HEPG2_24H:P23
Species: Homo sapiens
Database: Harmonizome dataset Carcinogenome Chemical Perturbation Carcinogenicity Signatures
Description: withaferin-a 5.0 um perturbation at 24 h in HEPG2 (Carcinogenome)
Set type: small molecule perturbation
Association: gene-small molecule perturbation associations by differential expression of gene following small molecule perturbation
Measurement: gene expression by L1000 assay

Increased expression (886):
BPHL HERPUD1 SHB FOS H2BC12 TENT4A UBE2L6 PPP1R13B PLP2 IFNAR1 HMOX1 FUT1 TRAPPC6A NOTCH1 HSPA1A CPSF4 PTGS2 ARL4C BZW2 PMAIP1 CIAO3 BUB1B FOSL1 SLC27A3 HEBP1
TESK1 DNMT3A GHR MMP2 IL1B HSPA6 CNPY3 CHAC1 SOCS2 HSPA1B DNAJB1 GADD45A ATP11B TIPARP HTRA1 GADD45B TSC22D3 P4HTM VAV3 GFOD1 CAPN1 DDIT4 PPARG VPS28 SH3BP5
H2BC21 SMIM40 PIK3CA EDN1 PRKX ETS1 CDPF1 MOK PLA2G4A CTSD TES STIMATE STK10 IER5 HERC6 NPDC1 RTL8A CAB39L FZD1 NR1H2 TGFB3 CCL2 FCHO1 ANKRD10 BAMBI
TMEM158 ALAS1 TIMM22 PRR15L NVL PTPRK MAMLD1 FOXD1 IPO13 BAG3 ZFP36 MCOLN1 PRKAG2 MSRA PTMS FGFR2 NMU FAIM FOXO3 ARMCX5-GPRASP2 RAB21 WASHC5 NNAT BIRC2 CEBPD
RBM8A USP7 DYRK3 RFNG SOX2 ZNF362 BCAS2 SORBS3 HAT1 TFAP2A PAF1 LYN CAV1 RPL39L DGKB PPP1R15A BAD CORO1A SUPV3L1 TSPYL2 EPN3 CALM3 DUSP4 ARC CAMSAP2
DYNLT3 DFFA PDLIM1 SNX7 MACO1 EMP2 MMAB TIMP2 FETUB TMEM109 CCNA1 CTNND1 MOCS1 RND3 PTK2B HILPDA PTK2 NMRK1 INA ZNF34 APOBR NT5E TERT CAMK1D HOXA2
JCAD ZC3H12A OSER1 PRMT8 GPRASP1 FEZF2 GPR18 ADIRF ANXA8L1 CDKL3 PPP2R5E MYLIP PLGLB2 RBFOX2 EZR CYP39A1 EXO5 GPR87 BDKRB1 HSPH1 TRIM13 SSTR2 HINFP EHD2 LOXL1
CAMKV MMP14 TIMM50 DNM1 TRHDE RPS6KA6 RAC2 GAS6 FRRS1L FGF18 LIN37 PSENEN GRIN2A DHRS3 AXL NHERF2 KLHDC3 INSIG1 CD83 INSM1 BTK SLC6A9 COL4A1 GRB7 FCER1G
HYI RGS10 CA4 TCF7L1 PRPF38B LRRK1 SNX13 STARD8 ARHGEF9 ALKBH1 HPCAL1 UNC13A C5AR2 JUN FRMPD4 KIAA0408 NGRN CRABP1 ICAM5 MYBL1 ANXA1 H2BC5 FICD YPEL5 TERF2IP
CLDN14 CYSLTR1 THSD4 GABRA4 MMP13 MEAK7 CD37 UNC5B BARX1 AIPL1 H1-5 DPYSL3 FKBP4 PPL H2BC3 GMNN TCEA2 BRSK2 MOSPD3 TAGLN3 ABHD4 RTN2 HSPB1 PNRC1 ZNF423
ADRB2 MYCL RGS20 CBLN1 RIPK4 DNAJA1 SPRYD7 TMEM259 TBXA2R ZBTB3 TDP2 HSD17B6 IL37 SIGLEC6 PTPRC VASP POLR2J3 ST3GAL5 EXT1 BEST2 ADGRG1 MSX2 STARD5 H2BC17 INHBB
EGR1 IMPG2 GPLD1 RGS16 ADAP2 DNAI4 IFRD1 CD55 POU4F2 SCARF1 BTG1 RAB43 JHY IQGAP1 PRKRA FRS2 KDR SRD5A2 LPA MYO16 COLEC10 EFNB3 ZNF141 KIR3DL1 TBC1D15
RGS18 RDH16 CNGA1 IGFBP3 N4BP3 GABRD MRPL18 CAV2 GPC1 RNF5 ARHGDIA CACNA2D1 CBR1 SRR RARRES2 KIRREL1 KCNA1 ZIC3 TNF CAVIN1 HTR1E TAS2R10 IRAG2 RUSC2 REL
ATF3 SLC15A3 STX4 CD9 USP53 IKZF2 ITFG1 PDPN PTPRU PLA2G2F PELI1 ECM2 FAM246A TAS2R3 GJA1 ELL3 EPHA7 SPSB3 LRRC49 ASS1 MMP1 COPZ2 HPCA AP4E1 MAGIX
KCTD5 HPSE ZNF331 RPRM CALHM2 RAI14 PFKFB3 HAO2 ALOXE3 CACNB3 SIX3 HTATSF1 ORC3 NUP58 AIFM2 LPL RIPK1 SBDS DPH2 RMC1 PTPN14 DRD1 TSPAN12 RNMT GYS2
GPR176 NDST3 RNF115 BAX CREB3L4 KCNA4 CITED2 LY6G6C RGCC GNRH1 PARP6 DCTN6 SORCS3 GJD3 SLC4A1AP LOC128125814 DNAJB14 TAF2 LRAT EN1 CALB2 S100A4 VEGFA SNX15 GPR50
PODXL TBPL1 CD200R1 MOB3B ARHGAP25 GNL2 TYROBP EDEM1 IL10RA DUSP11 GABRR1 NMBR GPR88 SPINT1 NPTX2 ZFPM2 RPGRIP1 PRRG4 PCGF1 TLN1 TREM2 CSNK1G3 SCGB2A1 TAF4B ARNT2
PDE5A FCRLB MMP11 DSE NHLH1 FGFBP1 CCDC121 HS3ST2 GPER1 BCO1 ENTREP2 ACVRL1 ANGPT2 LYPD3 RNF103-CHMP3 AQP8 NRBP1 USP3 LPAR2 SLC6A3 RARG BHMT EYA3 DLX5 XCL1
TIPRL GDF10 H2BC9 FBXL12 SLC16A2 CEP41 GUCY2D TULP3 CIRSR AKAP5 SLC22A1 OLFML3 MEF2C PRSS23 MAP3K8 WBP2 SLC1A3 ZNG1A AMELY DCX TAF1B TXNRD1 SNAI1 MLLT11 NGFR
AKT2 OPRK1 TUFT1 SQOR ID2 GPR63 GJB5 FST YIPF3 ANGPTL3 PDE6H SLC17A4 H2BC4 CLPTM1 KLRF1 CDC42EP3 UTS2 TMSB15B H2BC15 GLT8D2 CRABP2 NAXD LY6H H1-4 ANKRD37
KIR3DL2 GPATCH2L ANKMY2 ERVMER34-1 UGT1A8 CRMP1 BSN NDEL1 CDCP1 NHLH2 ZNHIT1 KERA ADCYAP1 NELL2 GPR6 CNKSR2 H1-2 CXCR4 CNPY3-GNMT POU6F2 H3C7 FZD10 CYP2A6 KRT12 FAABTP
PMCH KANSL1L SLC4A3 TMEM204 PTPN1 DNAJC17 CHRM2 CNOT3 CLDN7 KITLG PRKG1 SYNDIG1 PKD2L2 GNAT2 MEIS2 PEA15 ENY2 IMPG1 TAF13 LTB PACC1 ARPC2 DDX41 TBX5 ROGDI
KCNN2 SNAI2 IL11 RALYL CUX2 TMEM156 CCDC28A EPB41L5 PGM5 NKAIN1 HSF1 TBC1D30 CEP57 SOWAHC PARM1 PTPRR PTPRF KRTAP2-3 RIC3 FRMPD1 MS4A2 OLFML2A AP3B2 RFPL3 LOXL2
GPR85 IL18RAP BACE2 RBM41 KLRB1 TMEM35A SCN3B RNF17 ZG16 PTPN21 SLC9A2 LHCGR PPARD NUAK1 DUSP2 LOC102725023 WRNIP1 GPALPP1 U2AF2 GDI1 ANKRD46 TAS2R4 PRDM9 CORT AMIGO2
MBTD1 PRAMEF10 NUDT9 NXPH3 TRIM39-RPP21 CINP IVNS1ABP INSL5 NTAN1 KIAA0319 VSIG4 HCN4 SIX6 GAL3ST4 ZNF286A BAIAP2 LGI1 NEUROD1 CDK3 MAP3K11 JPH3 SDC1 NEFM ZDHHC13 ARHGEF7
BMPR2 NXF3 CRCP PRR14L SHISAL1 KIAA0513 COPE PXDN H2BC6 ZNF124 CENPQ MAP3K13 CACNG3 KIR2DL5A CYP4B1 INHBC LARP7 NR5A2 IFNA5 ERI3 RASL11B SIRT1 LOC100652777 RGS1 KRTAP9-9
GDAP2 TNFRSF6B CRYZL1 ZFYVE9 RASA2 AMPH DOC2A GNAO1 MBOAT7 RELB DNAJB9 TLR3 OGN ANGPTL2 ECHDC3 KCMF1 EMSY FGF12 CLEC5A KDM6B SLC1A7 DENND1B ANKRD12 KLF11 QTMAN
CDHR1 DNAJB4 EPX PI4K2A HCFC1R1 HRK FGF5 PAPSS2 FABP6 PDE9A RTN4 B3GALT4 CHST1 NEUROG2 PERP CUL3 GCNT4 CEACAM7 CCDC144A PLEKHA2 OR10H3 SLC19A3 ZW10 BACE1 DNAJB5
FAM13A TEX14 ZNF250 CCNK PRKRIP1 KAT6A KIF5A CD160 CPE CLEC10A TBCC GBA3 TMEM45A FGF23 BFSP1 MMUT CNTN5 PROZ CHN1 MS4A12 KCNK5 SERPINB2 RPE65 NTF3 TRPC4
PDE6C ADCYAP1R1 CHD6 TULP2 HS3ST3A1 ZSCAN26 CNTLN CD1D LAPTM5 PIAS1 VEGFB HPGDS ADORA3 CDSN AP2S1 LMO3 NTRK1 PDE1B ADRA1A CDKL1 AIRIM FANCE GUK1 OLFML1 HABP2
DOCK3 TEP1 CYP2A7 SEMA7A TFPI2 NIPSNAP3B UST EIF3H KIAA0930 UBE2H LDAF1 H2BC14 PRRG3 MAGI2 TRIM49B LAP3 KIR2DS4 HIPK1 SCN8A TAS2R9 GSTA3 THAP10 MT1M UCP1 NUPR1
GNRHR FOSB GRIN2B LOC100996750 HTR3B CA7 GHRH MC5R NME8 CYP2C8 KRT86 MSH4 CCNJL EXPH5 MICAL2 RSAD2 ESM1 ZNF532 MAOA ST8SIA3 MAP2K1 KIR3DL3 H2AC6 ADAMTS2 VGLL1
RAI2 TSPAN2 KRT4 USH2A CD200 CASP10 EPB41L4A RPL8 ZBED2 RUBCNL AOPEP SLITRK2 HSPD1 RSL1D1 PURG TACR3 NPHP1 OR2B2 PI3 ATG12 PTCD2 WNT6 LTC4S METTL2A ADRA1B
SLC25A28 DOCK5 CYB561 TEF GNB2 BCL11A BNC1 STC1 LPXN EPHA3 LBX1 MCOLN3 RFTN1 CDIP1 MAPK10 AHNAK DNASE1L3 EFNA5 SRSF4 NPRL2 IFNA16 COL8A2 FZD2 PLPPR4 FLT1
USP21 PAFAH2 PCDH8 EPHB1 TRPC6 HAO1 AJAP1 SRD5A1 CDK7 DTX4 RIDA FLT4 OMD SRI ACVR2A TNFAIP8L2-SCNM1 ADAMTS12 USPL1 KCNB2 CACNA1C TDRD12 PRKCI DNAJC28 GALP PPM1E
KCNAB1 DCC PRKAR2B LINC02854 ZNF675 SREK1IP1 SLC30A4 KRT81 GABRA5 MSLN RIMS3

Decreased expression (539):
PCCB FASTKD5 TIMM9 SKIC2 B4GAT1 ETFB MRPS2 TM9SF3 TARBP1 CD320 INTS3 ZNF586 RPP38 NNT SLC2A6 HEATR1 ADO ABCF3 THAP11 CASC3 SACM1L SUV39H1 TCTN1 NCK1 GAA
MYC TWF2 SLC25A13 PLOD3 STAT1 SLC35F2 PLEKHJ1 AKAP8 LBR ZDHHC6 PKIG DCK DAG1 UBE3C CD58 ABCB6 CCP110 CDC25B KEAP1 GRWD1 GALE ZFYVE16 COG7 CLTC MVP
ENDOG USP6NL DHX29 CASP3 PUF60 MUL1 TCERG1 ANO10 C2CD5 MLEC PGM1 MINDY1 ACAA1 IARS2 FAM216A CDKN2A SCAND1 STK25 MTG1 GNAS MAP3K4 ADAM10 CRYZ HSD17B11 BLVRA
TOP2A DHRS11 G3BP1 ENTPD6 MAPK13 AFG3L2 RRP12 EDC4 MACF1 SLC5A6 TXLNA MRPS16 COG4 MYLK POLE2 TLR4 SMARCA4 CAB39 YTHDF3 GLOD4 PMPCA AKAP11 PIP4K2B MRPL12 IFRD2
STAMBP SYNGAP1 PROS1 PSMD10 LPGAT1 ASCC3 BTBD3 ZNF443 SACS PLIN3 TMEM38B DUSP6 YTHDF1 ZDHHC24 NUP85 MAP3K1 STUB1 ANKRD17 DSG2 RPS4Y1 ERBB2 AGL CCNA2 DHRS7 TATDN2
ALDH1A1 PPP2R3C HOOK2 MELK TRPC4AP ODF2 SOCS6 TMEM33 DUSP13A ELAVL1 TMX1 STX1A GDF15 ARFIP2 CBFB SEMA4D CLUH ACY1 COMMD8 CHPT1 NEK4 AAR2 QDPR FGFR4 TMEM185B
CARM1 USP22 PDCD11 CDK6 GET1 CEBPA C5 SPTAN1 RBM14-RBM4 FXN NISCH MTA1 GYG1 AMDHD2 DDX54 GABPB1 SEC16A BAHCC1 SEC23A EED GFUS ACOD1 SELL ACP6 OLA1
RPS6KC1 HDAC4 SRSF9 PFAS CHMP6 ATXN2 FAT1 AGMAT GOLPH3 LOC112694756 FHOD1 TGFBR2 HDAC2 CNDP2 GMPPA NAT10 ABCE1 OXSM KIF2C XPNPEP1 LAGE3 ZNF593 U2SURP ETV4 ERO1A
CHMP4B IGHMBP2 TMED1 ASPSCR1 ALDH18A1 CDC20 PDF DNAJC10 RPS27L PCM1 PUS1 PLAGL2 QPRT PEBP1 TMEM50A AKR7A2 TRAP1 HDAC1 RNF220 NFS1 EML4 SLC30A9 ZNF672 DENND5A CAPN7
GDE1 PYCR1 CHPF2 TUFM HEATR3 XPO6 MICALL1 URB2 PLA2G15 POLD4 PCK2 INTS13 SPINK2 ALG6 SMIM10L1 NUS1 PCBD1 GCN1 CCNE1 CHERP TIMM13 GOLGA3 DYNC1H1 PRNP ERLIN1
MRPL42 LYPLA1 DPP3 DDX28 BLMH IBTK PPM1H MSL2 APOH ATP6V0B ANXA7 ZNF318 PARP1 CSTF1 CRTAP LOC128031832 CLEC16A ANAPC1 LGALS3BP GYS1 DDX5 RBBP4 TMEM9B RUVBL2 CAPN10
WDR1 NCLN MPZL1 TMEM267 MDC1 SPATA2 UCK2 AXIN1 BST2 WDR77 SEC61A1 ZBTB25 YTHDF2 ELAC2 IQGAP2 MAGED1 CAVIN2 ZNF761 MAPK1IP1L NAP1L4 TOR1AIP1 DOLK FAM222B STAT5B CTDSP1
SLC9D1 AGA PIK3R4 LGR5 RAB4A PGAM4 GLB1 APPL1 BUD23 MSL1 KYAT1 ZNF134 MTCH2 CMC2 AHCYL1 MARCHF7 CD151 MDN1 ASXL1 NACC2 ATOX1 PRMT3 SNX6 TSPYL1 AMFR
DUSP9 DHX30 TASOR SLIRP DCPS NUP210 IPO4 ADGRE1 ASF1B CAPRIN1 EIF4G1 PRCP ATAD3A MTX1 ERH LRIG1 YIF1A BTBD1 GMFB TBC1D16 KIAA0232 ENOSF1 MCM10 TACC3 PLS1
SLC67A1 TRIB3 MED24 FAM8A1 ENO3 MRPL23 TFB1M GTPBP8 REXO4 RPL36 GTF3C1 MPHOSPH9 RRP1B RHOBTB1 SIRAL2 DHX38 ERBB3 TSLIG3A GRSF1 TSC22D4 SLC16A6 GCA CDK1 LARS2 RPIA
CST3 TESC POLDIP2 LOC124907090 HNRNPH2 APOA1 ACSF2 TMEM115 ARGLU1 PDIA5 PRKDC POLA1 NT5DC2 TRMT61B MRPS7 RTCB LRRC20 MICU2 NADK PRPF39 RBM12 PNKP PIEZO1 TMEM177 TPCN1
CHUK ABL1 DMXL1 GTF3C4 RRAGA RALGAPB ECHS1 RDH11 KIF13B MARCKSL1 ICAM3 ITPA GEMIN4 RIOX1 ZMAT3 NCOA4 EP400 STX16 PAQR6 PAFAH1B3 UBA3 EMID1 ARL6IP5 DCLRE1C SYNGR3
NAE1 SOAT1 VIL1 EIF4E NOP56 FARSA MGST2 SKIC8 SAMM50 CNIH1 KPTN MEX3C ZMIZ1 GALNT2 PIP5K1B RNF4 PDSS1 NUP98 FCN1 TBC1D13 PSMB8 DNAAF2 UTP20 RBM15 NPY
SLC35H1 PHKB SEC61A2 COQ2 PRSS2 SCAMP2 MTO1 APOA2 PAQR4 BOP1 COPB1 GUF1 PSMG1 MRPL46 RASSF1 FAM50A ATP13A1 ARFGAP1 AGPAT5 RBM47 PMS1 SRRD COASY ITIH2 WASHC4
SERPINA2 UQCR10 MEMO1 NELFB ARHGEF3 REV3L NUBPL MACIR UXS1 KBTBD4 CENPB DNM1L VWA8 CDC50A PHKG2 ANAPC5 B2M UQCRQ MAPKAPK3 HOMER1 RFK CRYL1 SSUH2 HSD17B12 TRIP13
CLPB TSPAN8 NFE2 TCN1 RBM28 BAG2 IGF2R LOC124907782 SLC25A46 DIMT1 CDK4 ABHD14A CPPED1 JPT1 FAM193A RMDN1 CCT7 LILRA3 PIGG TOM1 AGAP4 CHKA ACADVL TMEM168 ZNF556
TFDP1 ZEB2 ZNF692 JARID2 UQCRFS1 HS2ST1 NOC3L NEK7 SLC25A10 SHOC2 LAMP2 MGA CHMP1A ZNF518A
